Set: CPC003 HCC515 24H-BRD-K00824317 (flurandrenolide)-10.0
Species: Homo sapiens
Database: Enrichr library LINCS L1000 Chem Pert
Set type: genes differentially expressed after treatment with a drug or compound
Resource: https://clue.io/

Up-regulated or higher (82):
EDA2R, ATP2B1, ARID5B, REEP4, CERS4, ALMS1, BMP10, EHD2, ITCH, APOBEC3B, AK5, CLCNKB, ZWINT, LOC100508797, SLC14A2, EPOR, OGT, OR10J1, IFRD2, CDK10, HEMK1, AKAP1, BEX4, WSB2, BTBD2,
C1orf35, CCL18, SMNDC1, C11orf71, XK, ARFIP1, NPHP4, NOL3, SOX11, AGO2, DNAJA2, COL4A6, TRIM13, LGI1, GTF2H2B, ADRA2B, NTRK2, AURKA, MAPKBP1, EDA, BCL6, BCAP29, RPA1, EPB41L3, ESR1,
PGGT1B, CYTH1, CLDN15, CLSTN3, APBA1, NPEPL1, TRPM3, CACNG5, ATP7A, EPS15, TMEM109, HNF1A, RASGRF1, PKLR, PLXNA1, RREB1, WIPF2, ADCY9, BUB1, NQO2, CYP1A2, APOBEC3A, ATP6V0E1, WNT7A, ANP32A,
ADH5, KCND3, ATP2B2, PPP1R17, LHCGR, RPL18, ARIH1

Down-regulated or lower (76):
FRMPD4, CIB2, AICDA, GABRG2, DAXX, ACSBG1, COL10A1, RPN1, CALY, SH3BP5, CIZ1, GPRASP3, ABCA5, ABCA6, IPO7, ADCK2, CYSLTR2, RGS9, HROB, CACYBP, FUBP1, IGFALS, CARMIL1, CCKAR, H2AC8,
ADARB1, PROS1, CHRNA4, MARS1, NOSIP, BTBD7, PUF60, EHMT1, NPR2, IGLV6-57, ASB1, TCERG1, BCLAF1, ADAMTS7, PXN, DSG2, OXCT1, CDHR1, FDFT1, SNX6, PSME2, CMAS, MVB12B, AQP1, PIGB,
TFAP2A, ANKRD27, CA14, CLDN7, BATF, CALU, ERLIN1, ARHGAP35, ATP2C1, NR3C1, ANKRD12, LHX1, SLC35A1, BTN2A2, CD36, ST6GALNAC2, RAC2, SLC37A4, FBLN1, AMBRA1, LINC00574, ANXA11, GPATCH3, DCC, TRAPPC6A,
COL11A1
